# GSE210655 1 V 2 CISPLATIN MOUSE

Organism: Mus musculus
Source: Enrichr library RummaGEO DrugPerturbations 2025
Set type: genes differentially expressed after treatment with a drug or compound
Resource: https://rummageo.com/

Up-regulated or higher (1059):
Ddx3x, Slc30a7, Tmem219, Fam3c, Pcbp1, Hnrnpm, Brix1, Cct5, Ubxn1, Mpst, Mfn2, Clint1, Rpl7l1, Arih1, Dctpp1, Ubqln1, Srp72, Clu, Mib1, Yipf5, Gpt2, Eif4a1, Tfam, Rad23b, Pink1,
Tmed10, Dcun1d4, Swi5, Dolk, Pdhx, Ndufa7, Acat1, Slc35b2, Vkorc1, Ndufb3, Lsm4, Gak, Cpped1, Mipep, Nifk, Coq9, Smu1, Pcyox1, Abhd14b, Sptlc1, Rps6, Cops7a, Serpinc1, Srp9, Sf3b6,
Pgrmc1, Dpys, Pnpo, Hacd3, Tubb4b, Psmc3, Tlcd4, Mtx3, Uba1, Mlf2, Parp9, Prkcsh, Raph1, H6pd, Dnase2b, Spcs1, Gnai3, Gc, pc, Cdc37, Ddrgk1, Hspd1, Aqp11, Ghitm, Mtpn,
Akirin1, Rab8a, Commd6, Ddx6, Kidins220, Tex264, Ammecr1l, Xpnpep1, Pdik1l, Bnip3, Yme1l1, Slc22a23, Cd164, Mapk1ip1l, Pcdh1, Mesd, Larp4, Sqor, Cpn2, Naglu, Rab1a, Nceh1, Iars2, Tmem33, Dhrs1,
Eif4g1, Crip2, Nol11, Slc27a5, Hspbp1, Cpox, Tmed9, Fgb, Atp5f1a, Cdv3, Ccdc47, Gtf3c4, Mlycd, Acadsb, Ak3, Impdh2, Ctsh, Rab2a, Lap3, Atp6v0d1, Zdhhc6, Plpp3, Tmem59, Ctsz, Derl1,
Ogdh, Hnmt, Stat1, Dnaja1, Ppp2ca, Tm9sf3, Colgalt1, Hsd17b13, Klhdc7a, Slc39a9, Cdc42ep1, Itch, Sod2, Sdhc, Cd82, Atp11c, Prdx3, Emc2, Aldh5a1, Hadhb, Man1a, Trmt6, Cped1, Cox5a, Iars1,
Ipo7, Ass1, Pnpla8, Ncoa4, Psmd3, Mgam, Pccb, Ufm1, Gfm1, Szrd1, Fga, Aldh9a1, Vapa, Uqcrc2, Lect2, Ndufs5, Rxra, Txndc9, Khdrbs1, Retsat, Sec62, Coxfa4, Ythdf2, Apom, Rab1b,
Gtf2h5, Atp5f1e, Lman1, Txnl1, Zmpste24, Cstb, Dad1, Slc4a4, Ak6, Erlec1, Ugp2, Kpna6, Suclg2, Glod4, Ubxn8, Gabarapl1, Idh2, Sdhb, Slc16a1, Atg3, Slc35e1, Dhdh, Acaa2, Ghrl, Chst13,
Pard3, Faf1, Clmn, Rtraf, Nudc, Itgb1, Ndst1, Zmat2, Ppp2cb, Zdhhc9, Aldh7a1, Tnks, Ca5a, Hook1, Rb1cc1, Ndufv1, Gtf2i, Eif2s2, Adipor2, Ccdc127, Igbp1, Nln, Sec13, Pigs, Mapk1,
Ripply1, Inmt, Hibch, Fgg, Nkrf, Hsd17b4, Bcap31, Rab6a, Mrps14, Tbc1d9b, Cldn2, Ttpa, Mdh2, Lage3, Dusp22, Hadh, Abat, Rer1, Itpa, Pex7, Ugt3a1, Yipf1, Hspa9, Plg, Gpr146,
Ssr2, Fcgrt, Slc25a5, Akr1a1, Hif1a, Rhbdd1, Ldha, Tdo2, Cdc50b, Nono, Tmem97, Ssr3, Pmpcb, Hykk, Slc25a20, Timm17b, Acbd5, Cpt2, Pcca, Echdc1, Slc31a1, Pdpr, Mims2, Gdi2, Psmd11,
Atp5mc3, Msrb1, Pdzd8, Pah, Slc16a2, Fam114a1, Glul, Usp1, St7l, Pcsk6, Abca1, Wapl, Man2a1, Ephx2, Zfand3, Atp5mc1, Csnk2a1, Arcn1, Il1rap, Sh3d19, Nectin2, Nhlrc3, Hgf, Serpind1, Usp9x,
Msl2, Bsg, Psma7, Atg4b, Mmachc, Serping1, Taok1, Ndufaf2, Grn, St3gal5, Rnf115, Atl3, Fabp2, Canx, Lpgat1, Golph3, Nus1, Erlin1, Aldh2, Dhcr24, Slc10a1, Cald1, Rora, Txn2, Pcbd1,
Chmp1a, Coasy, Vps26b, Abcb7, Selenos, Nadk2, Paip2b, F2r, Sarnp, Pex13, Iyd, Ramac, Pigr, Mapkap1, Cct3, Ash1l, Rnf13, Cln5, Eif3e, Wdr83os, Hnrnph2, F9, Prkaa2, Slc35a1, Psmd13,
Prdx2, Lamp2, Nipa2, Psma6, Mrpl50, Pdcd6, Sypl1, Tnfrsf1a, Cox7b, Akr7a5, Pbrm1, Sqstm1, Unc119b, Strap, Decr1, Snap29, Gss, Ankrd46, Cct6a, Gfra1, Cox4i1, Sod1, Psme4, Perp, Uhmk1,
Hnrnpf, Prpf19, Ociad1, Tomm22, Gpd1l, Dmgdh, Zfyve9, Ranbp1, Cyb561d2, Slc6a6, Aco1, Dapk3, Lonp2, Ociad2, Lrrc58, Mis12, Ech1, Rtcb, Hyal2, Lactb2, Ywhae, Emc4, Por, Herpud2, Selenot,
Gatd3a, Nckap1, Pcna, Spty2d1, Caprin1, Unc50, Acsl5, Med22, Acadm, Uqcr10, Tollip, Apex1, Dbt, Itpr1, Apob, Acp1, Lrrc8d, Psma5, Tmco1, Mpdz, Hapstr1, Cgnl1, Cds2, Vcp, Cbx3,
Deptor, Fkrp, Cd302, Etfa, Pla2g12b, Mob1b, Atrnl1, Eif3d, Lrrc59, Yy1, Opa1, Tmc7, Marchf8, Qdpr, Vkorc1l1, Dennd4c, Amfr, Ergic1, Eif4g2, Ddx5, Qsox1, Cyp2e1, Prdx4, Ythdf3, Os9,
Mogs, Adss2, Eef1b2, Mgat2, Ndufc2, Tfpi2, Tmem127, Steap4, Surf4, Hnrnpab, Gprin3, Mien1, Ilrun, Tmbim4, Rcbtb1, Serpina10, Atp5f1b, Nap1l1, Tgfa, Rps16, Atp5mc2, Nfs1, Rps28, Ahsg, Abcd3,
Septin9, Yipf6, Mtarc2, Snap23, Cmtm4, Nploc4, Serbp1, Mrap, Pttg1ip, Grpel1, Dgcr2, Etfdh, Atp5f1d, Pex16, Acad9, Erg28, Sdf4, Prdx5, Ndufs6, Cfi, Myorg, Eif4ebp1, Aldh6a1, Nup50, Fnbp1l,
Entpd5, Galk1, Plin2, Ctnnd1, St6gal1, Nedd8, Rbm3, Qng1, Tmem38b, Mrps2, Fads1, Sdc1, Cdc50a, Churc1, Samm50, Eif4ebp2, Tlcd2, Uqcrc1, Arf4, Atl2, Fnip1, Aff4, Ndfip1, Esd, Prep,
Rab43, Fgf1, Pglyrp2, Clcc1, Fto, Rmdn3, Pik3ap1, Cryz, Gnmt, Serpinf1, Cyp51, Slc25a11, Cab39l, Rarres2, Kdm1b, Rab7, Pex19, Tmed2, Micos13, Oat, Snrpd3, Atp2c1, Eif5a, Slc25a16, Slc25a44,
Slc46a1, Pgcka1, Cisd1, Trh, Adrm1, Arl6ip1, Rbm8a, Klhl21, Clptm1, Decr2, Otulin, Vps4b, Etf1, Rrp7a, Cyb5b, Ilf2, Adi1, Polr2l, Ebp, Rtf2, Rps23, Lypla1, Atxn10, Abhd17c, Itfg1,
Azin1, Slc25a1, Mrpl20, Sys1, Seh1l, Nucb1, Carnmt1, Ltn1, Bst2, Pex14, Zbtb16, Trim25, Zfp385b, Mcfd2, Gpat4, Polr2b, Ndufb9, Gchfr, Ndufb6, Atf6, Pigt, Lipg, Pitpnb, Parn, Acsf3,
Rps17, Dynll2, Zdhhc5, Isg15, Lrrc3, C8b, Med1, Minpp1, Ppp6r3, Tmem109, Tsn, Gopc, Mmadhc, Ddx54, Stbd1, Tgs1, Syap1, Cltb, Hsd17b11, Bhmt, Mdfic, Sucla2, Vdac1, Usp5, Apool,
Atox1, Suox, Lgals3bp, Lasp1, Hars1, Rpl22l1, Tmem50a, Eif3a, Btf3, Rhou, Mpdu1, Spcs2, Got2, Arsb, Psmd8, Ttc38, Cct7, Pgam5, Cox8a, Ddb1, Fitm2, Mdh1, Fyttd1, Cnpy2, Copz1,
Gsr, Hsd17b12, Ogfod3, Stt3a, Osbpl1a, Agl, Slc35f6, Smarcc1, Twsg1, Fn1, Hspe1, Ccpg1, Tspan12, Bbox1, Dnajc3, Tacr1, Dcaf10, Pawr, Sar1b, Selenof, Tmx2, Actr2, Lrrc41, Slc35c1, Nr1d2,
Nadk, Tef, Agmo, Ppa1, Cops6, Elof1, Timm13, Slc9a6, Pik3c2a, Fbp1, Gm2a, Cdh2, Atp6v1d, Tmbim6, Psmd2, Qprt, Tmpo, Akap11, Bphl, Ube2l6, Tmx1, Mtfp1, Gmps, Mrpl17, Parg,
Alg6, Zhx2, Atp1a1, Cabcoco1, Atp13a3, Gpr107, F11r, Pomp, Plcxd2, Habp4, Vnn1, Ptgr3, Pgm1, Sdha, Zfp706, C1galt1c1, Sft2d2, Necap1, Sar1a, Anpep, Gcsh, Ehhadh, Hnrnpk, Mmd, Utp6,
Mal2, Cul4a, Mat2a, Cnih1, St13, Zfand6, Mrpl1, Ppa2, Acox1, Atxn7l3b, Rbbp4, Mul1, Sugct, Rnf5, Retreg2, Gzf1, Idi1, Cmbl, C1rl, Celf1, Ola1, Nucleolin, Ankrd52, Dpy19l1, Slc25a13,
Fads2, Wdtc1, Baiap2l1, Ndufa6, Tomm70a, Rnf114, Ptdss1, Eif4h, Cyc1, Agpat3, Srpra, Znrf2, Rest, Ndufa1, Cdipt, Sec61a1, Fn3krp, Hdac11, Fkbp4, Ddx21, Psmb5, Pdap1, Dgat2, Il6st, Atad1,
Galm, Skp1, Selenop, Nhsl3, Ndufab1, Pon1, Ldhd, Dld, Tbc1d8b, Rnf7, Cmpk1, Stard7, Cfh, Ormdl1, Pacsin2, Ptgr2, Rab14, Cct4, Fdx1, Hspa1l, Iah1, Alg5, Msra, Leprotl1, Etnk1, Ube2d3,
Pde12, Thoc5, Pdk2, Plaa, Smim19, Ctnna1, Cep170b, Uqcr11, Gpcpd1, Fabp1, Tm9sf2, Rpl18, Dpyd, Ppp6r1, Dnajb2, Arfgef1, Yif1a, Dnaja2, Tmed4, Kpna3, Mtfr1, Bzw1, Psmc1, Pgpep1, Tpi1,
Macrod1, Tor1aip1, Gid8, Nr3c1, Hibadh, Lurap1l, Urod, Snx18, S1pr1, Igfbp4, Slc35a3, Acads, Prdx1, Cpt1a, Tmem115, Btbd9, Srd5a1, Emc7, Ppid, Nars1, Syngr2, Ndufb10, Ddx19b, Cox6a1, F13b,
Pdxk, Cptp, Ebpl, Higd1a, Cps1, Bri3bp, Slc7a2, Eci1, Eif4e, Atp5pb, Apmap, Mat1a, Lcp1, Gpr155, Tufm, Fmr1, Snap47, Apoa4, Ltbr, Jkamp, Acsm3, Atic, Copb2, Smim7, Tbcb,
Pdzk1, Cand1, Adh5, Bche, Zc3h7b, Asph, Blmh, Spryd7, M6pr, Tmbim1, Cpsf2, Ptpn3, P4hb, Nabp1, Rnf149, Ap3m1, Eed, Ppif, Thtpa, Echs1, Ocstamp, Cox7c, Igfbp2, Chp1, Slc2a9,
Rpn2, Wdr36, Bdh1, Far2, Elovl2, Creg1, Vdac3, Spint2, Glrx5, Arsa, Sardh, Gns, Abhd2, Mttp, Ppp4r3b, Acad11, Clcn3, Skic8, Dera, Rps3, Gnpnat1, Pctp, Naa50, ADH1C, Emc6,
Hmgcl, Chchd2, Mip, Fez2, Maob, Scpep1, Cct8, Cyb5r3, Bckdha, Kcnab2, Ipo8, Shmt1, Mmp19, Ndufb5, Ppt2, Mrps26, Rab5a, Yipf3, Aph1a, Selenoo, Marchf6, Slc39a14, Tmem256, Sord, Tst,
Atg7, Hmgn5, Clpb, Rmnd5a, Pebp1, Dyrk2, Dtx3l, Atp6v0c, Vma21, Psmb1, Acadvl, Txnrd1, Pls3, Sec24d, Ube2l3, C1d, Slc30a1, Tmed5, Ap2m1, Cox7a2, Xpo7, Pank1, Sult1b1, Gsto1, Mmut,
Cldn12, Man1a2, Atp5f1c, Hdhd2, Cnn3, Xirp1, Ctsl, Rheb, Ido2, Tor1aip2, Lmbrd1, Slc71a2, Aco2, Slc39a11, Rps19, Lmbrd2, Ccnt1, Timm29, Ppp6c, Coq10b, Eaf1, Rbp4, Tmem208, Kpna1, Trpc4ap,
Prelid3b, Aamp, Glud1, Sec23a, Nucks1, Hmgb1, Cct2, Dars1, Cyb5d1, Retreg3, Hao1, Dpm1, Alg10, Nherf1, Slc40a1, Mrpl12, Nsmce1, Hadha, Strn3, Alkbh5, Ppib, Tent4b, Ak2, Tmed7, Ephx1,
Map2k3, Arhgap42, Psmb4, Kdelr1, Tmem19, Grsf1, Suclg1, Tmem248, Rab5if, Dbi, Lman2, Pxmp2, EIF2S3, Icmt, Ppp2r5e, Ccdc25, Ufc1, Desi1, Ndufa9, Rbpms2, Rpn1, Prelid1, Kif3b, Ssr1, Tmem106b,
Fech, Rmdn2, Mrpl27, Cmas, Susd6, Adhfe1, Cnot6l, Slc35f5

Study: GSE210655
